Organism: Homo sapiens
Source: Harmonizome dataset Tahoe Therapeutics Tahoe 100M Perturbation Atlas
Set type: drug perturbation
Association: gene-drug perturbation associations by differential expression of gene following drug perturbation
Measurement: gene expression by RNA-seq

Increased expression (100):
KRT8, PTMA, PPP1R15A, TMSB4X, SEMA3B, KRT18, FTH1, PLEC, ACTN4, EIF4A2, SDC4, EEF2, CCND1, B4GALT5, YWHAZ, HNRNPU, DNAJC5, FLNA, ZNFX1, PRPF6, DDX5, SRRM2, RPL13A, CALR, ACTG1,
SLC20A1, ARL6IP1, AHNAK, HLA-A, RPL7A, TRPC4AP, DDX39B, TAF15, KRT20, HLA-C, TMSB10, HSPA8, RAD21, CTNND1, EWSR1, DIDO1, PLEKHA4, ZNF841, TPT1, BCL2L1, HNRNPA2B1, EIF4B, YWHAQ, YWHAB, LUC7L3,
MATR3, EIF3B, RRAS2, NPM1, HNRNPA3, SUPT5H, OGFR, ADAR, OGA, PLAUR, SET, EIF4H, NFE2L1, CALM2, SRSF11, RBM5, HLA-B, B2M, CPLX2, HDAC9, SP3, ARGLU1, MAPRE1, EEF1G, RPL37A,
STAT1, SERINC3, MDM2, BHLHE40, HSP90AA1, RPL4, CCDC14, SNRNP200, ZKSCAN1, HLA-E, CEP95, ONECUT3, RAD23B, CHMP4B, IST1, ZNF706, PSMA7, VPS37B, SF3B2, MAL2, VSNL1, LAMB3, HOXB3, SLC3A2, SF3A1

Decreased expression (100):
- GOLGA4 (golgin A4)
- FTL (ferritin light chain)
- GAPDH (glyceraldehyde-3-phosphate dehydrogenase)
- NFAT5 (nuclear factor of activated T cells 5)
- PABPC1 (poly(A) binding protein cytoplasmic 1)
- FNDC3B (fibronectin type III domain containing 3B)
- SDK1 (sidekick cell adhesion molecule 1)
- IMMP2L (inner mitochondrial membrane peptidase subunit 2)
- KMT2C (lysine methyltransferase 2C)
- MGAT5 (alpha-1,6-mannosylglycoprotein 6-beta-N-acetylglucosaminyltransferase)
- CTNNB1 (catenin beta 1)
- MED13L (mediator complex subunit 13L)
- CEMIP (cell migration inducing hyaluronidase 1)
- NDRG1 (N-myc downstream regulated 1)
- HSP90B1 (heat shock protein 90 beta family member 1)
- EGR1 (early growth response 1)
- BBX (BBX high mobility group box domain containing)
- PPDPF (pancreatic progenitor cell differentiation and proliferation factor)
- TSC22D2 (TSC22 domain family member 2)
- MACC1 (MET transcriptional regulator MACC1)
- RYBP (RING1 and YY1 binding protein)
- SBF2 (SET binding factor 2)
- LDHA (lactate dehydrogenase A)
- SLC2A3 (solute carrier family 2 member 3)
- COG5 (component of oligomeric golgi complex 5)
- AKAP9 (A-kinase anchoring protein 9)
- WWC1 (WW and C2 domain containing 1)
- GMDS (GDP-mannose 4,6-dehydratase)
- ERO1A (endoplasmic reticulum oxidoreductase 1 alpha)
- SPAG9 (sperm associated antigen 9)
- VCL (vinculin)
- MAML2 (mastermind like transcriptional coactivator 2)
- FAT1 (FAT atypical cadherin 1)
- IFRD1 (interferon related developmental regulator 1)
- NEBL (nebulette)
- SND1 (staphylococcal nuclease and tudor domain containing 1)
- SYNE2 (spectrin repeat containing nuclear envelope protein 2)
- HUWE1 (HECT, UBA and WWE domain containing E3 ubiquitin protein ligase 1)
- ANKHD1 (ankyrin repeat and KH domain containing 1)
- GOLGB1 (golgin B1)
- TAX1BP1 (Tax1 binding protein 1)
- EXOC4 (exocyst complex component 4)
- ZSWIM6 (zinc finger SWIM-type containing 6)
- PDIA3 (protein disulfide isomerase family A member 3)
- BIRC6 (baculoviral IAP repeat containing 6)
- DLG1 (discs large MAGUK scaffold protein 1)
- YAP1 (Yes1 associated transcriptional regulator)
- PATJ (PATJ crumbs cell polarity complex component)
- ZFAND3 (zinc finger AN1-type containing 3)
- TEAD1 (TEA domain transcription factor 1)
- CDC42BPA (CDC42 binding protein kinase alpha)
- SETD5 (SET domain containing 5)
- ZBTB20 (zinc finger and BTB domain containing 20)
- TOP2A (DNA topoisomerase II alpha)
- RAD51B (RAD51 paralog B)
- NF1 (neurofibromin 1)
- ROCK2 (Rho associated coiled-coil containing protein kinase 2)
- MAN1A1 (mannosidase alpha class 1A member 1)
- LOC102724023 (glutamine amidotransferase class 1 domain containing 3B)
- EZR (ezrin)
- SLC12A2 (solute carrier family 12 member 2)
- ZNF292 (zinc finger protein 292)
- P4HA1 (prolyl 4-hydroxylase subunit alpha 1)
- NCEH1 (neutral cholesterol ester hydrolase 1)
- FXR1 (FMR1 autosomal homolog 1)
- NFIA (nuclear factor I A)
- TBC1D5 (TBC1 domain family member 5)
- PCSK5 (proprotein convertase subtilisin/kexin type 5)
- DIAPH2 (diaphanous related formin 2)
- SMYD3 (SET and MYND domain containing 3)
- GFPT1 (glutamine--fructose-6-phosphate transaminase 1)
- ARIH1 (ariadne RBR E3 ubiquitin protein ligase 1)
- IARS1 (isoleucyl-tRNA synthetase 1)
- USP34 (ubiquitin specific peptidase 34)
- RAB1A (RAB1A, member RAS oncogene family)
- SMURF2 (SMAD specific E3 ubiquitin protein ligase 2)
- MYO1E (myosin IE)
- TXNRD1 (thioredoxin reductase 1)
- STT3B (STT3 oligosaccharyltransferase complex catalytic subunit B)
- PARD3B (par-3 family cell polarity regulator beta)
- PICALM (phosphatidylinositol binding clathrin assembly protein)
- MAP4 (microtubule associated protein 4)
- CTNNA1 (catenin alpha 1)
- CTDSPL (CTD small phosphatase like)
- MKLN1 (muskelin 1)
- TTC3 (tetratricopeptide repeat domain 3)
- EHBP1 (EH domain binding protein 1)
- LRBA (LPS responsive beige-like anchor protein)
- ESYT2 (extended synaptotagmin 2)
- XPO1 (exportin 1)
- SLC38A2 (solute carrier family 38 member 2)
- APLP2 (amyloid beta precursor like protein 2)
- GPHN (gephyrin)
- OSBPL8 (oxysterol binding protein like 8)
- VTI1A (vesicle transport through interaction with t-SNAREs 1A)
- PCLO (piccolo presynaptic cytomatrix protein)
- PGK1 (phosphoglycerate kinase 1)
- MSI2 (musashi RNA binding protein 2)
- RAB7A (RAB7A, member RAS oncogene family)
- FHIT (fragile histidine triad diadenosine triphosphatase)

Gene list: Topotecan (hydrochloride)_SW1417
Topotecan (hydrochloride) perturbation in SW1417 cell line (Tahoe Therapeutics)
